# CPC004 HEPG2 6H-niclosamide-10.0

Organism: Homo sapiens
Source: Enrichr library LINCS L1000 Chem Pert
Set type: genes differentially expressed after treatment with a drug or compound
Resource: https://clue.io/

Up-regulated or higher (68):
LGI1, CCDC59, APEH, AQP1, HTR5A, UTP14A, ALDH3A1, CHD8, CLDN7, BATF, ZWINT, EIF1AX, SUB1, LOXL1, AGK, HNRNPAB, KCND3, EN1, ITGB5, CAPN10, IL6ST, ZWILCH, FAM149B1, CD80, ZSWIM1,
NABP1, KDM4A, SLC5A6, C11orf71, UBQLN2, JPT2, ADAMTS7, ABCD3, PGGT1B, CARMIL1, CACNG4, SMNDC1, ITGA7, CD84, TMEM97, ARHGAP35, ALG8, TCERG1, SMYD3, ITGA8, HOMER2, ABCA5, LRP3, KIF5C, ZXDB,
ADH5, CDC40, CALU, ARID5B, BEX4, AKR1B1, ARSD, CACNG5, ATP1B1, SH3BP5, PRCP, ATP2B1, MTHFD2, ZNF329, HNF4G, CXCR4, LAP3, TCF3

Down-regulated or lower (26):
- ANAPC5 (anaphase promoting complex subunit 5)
- AP3S2 (adaptor related protein complex 3 subunit sigma 2)
- APOC4 (apolipoprotein C4)
- APPBP2 (amyloid beta precursor protein binding protein 2)
- ASGR2 (asialoglycoprotein receptor 2)
- ATP8B2 (ATPase phospholipid transporting 8B2)
- BMAL1 (basic helix-loop-helix ARNT like 1)
- BRCA2 (BRCA2 DNA repair associated)
- C6orf62 (chromosome 6 open reading frame 62)
- CCNC (cyclin C)
- CEP164 (centrosomal protein 164)
- CHML (CHM like Rab escort protein)
- DNAJB1 (DnaJ heat shock protein family (Hsp40) member B1)
- FAM135A (family with sequence similarity 135 member A)
- FYN (FYN proto-oncogene, Src family tyrosine kinase)
- GNAT1 (G protein subunit alpha transducin 1)
- GUSB (glucuronidase beta)
- NPM1 (nucleophosmin 1)
- PPIC (peptidylprolyl isomerase C)
- PPID (peptidylprolyl isomerase D)
- PSMD2 (proteasome 26S subunit ubiquitin receptor, non-ATPase 2)
- RFX5 (regulatory factor X5)
- SESN1 (sestrin 1)
- TFDP1 (transcription factor Dp-1)
- TP53BP1 (tumor protein p53 binding protein 1)
- ZNF10 (zinc finger protein 10)
